Organism: Homo sapiens
Source: DSigDB
Evidence: expression signature from Connectivity Map microarrays

Up in MCF7 cells (4):
AREG BHLHE40 GDF15 MAFF

Down in PC3 cells (1):
- RPS11 (ribosomal protein S11)

Compound: imatinib
